Gene set: CRCGN017_MCF10A.WT.HP_24H:F12
Species: Homo sapiens
Database: Harmonizome dataset Carcinogenome Chemical Perturbation Carcinogenicity Signatures
Description: pyrimethamine 11.39 um perturbation at 24 h in MCF10A.WT.HP (Carcinogenome)
Set type: small molecule perturbation
Association: gene-small molecule perturbation associations by differential expression of gene following small molecule perturbation
Measurement: gene expression by L1000 assay

Increased expression (29):
SPAG4, PTGS2, E2F2, SNAP25, AGR2, ST3GAL5, GATA3, BID, GSTZ1, SYNE2, ALDOC, ERO1A, DHRS2, GNA15, EGLN1, EIF3D, NFIL3, ECSIT, SERPINE1, P4HA2, SEPTIN9, STN1, GNPAT, BNIP3, UBA2,
SPAG7, DHPS, VTA1, NMD3

Decreased expression (22):
BAG3, HAT1, TUBB6, SGK1, DSG2, ARID4B, NANOS3, DNAJA3, ECHDC3, IRF1, SMNDC1, CORO1A, ZFTA, BPHL, PLA2G12A, CTBP2, FUT1, RMC1, PWWP3A, DDR2, ARMCX2, DMWD
